CSK knockdown 96h MCF7
Homo sapiens, Enrichr library L1000 Kinase and GPCR Perturbations

Set type: genes differentially expressed after knockdown, knockout, mutation or overexpression of the named gene
Resource: https://clue.io/

Up-regulated or higher (300):
KLHDC4, FN3K, ZFHX2, IKZF2, SMPD2, WNT2B, RPS4X, SLC49A3, HR44, OR7C1, EPB41L5, PAX4, CHPF2, GEMIN7, KRT19P2, SLC25A16, RUNX2, XPA, UBTD1, DDX21, CNNM2, LPAL2, ATAD5, COPE, GRIA3,
SLC20A2, KLHL22, SPAM1, EEF1A1, BTRC, SSX7, CFAP74, RPS15, CKMT2, MFN1, HRH4, TAS2R16, EPS15L1, GARS1, YWHAH-AS1, TAAR2, RPS28, REN, TGM5, UBXN1, H1-6, MEAK7, DCAF4, TUB, AK2,
PMFBP1, SEMA7A, HTR1A, PSG1, LOC730227, GCKR, KCNJ14, IFNA17, RAD52, CCDC40, ZNF816, MCM3AP, H4C2, PDPR, PCDHB1, NTM, FOXN3-AS2, SLC48A1, RDH16, TIAM1, CCT8L2, ZNF576, RPL28, ITGB3, MTO1,
TLX1, SUGP1, ARAP1, GRIN1, UBA52, SCUBE3, NPHP4, PIGQ, DRICH1, H4C4, OSBPL7, LINC00474, PPFIA2, SENP5, ADRB2, SACK1E, AAK1, QPCTL, H2BC14, FAM50B, XPO7, PSMD12, PLSCR2, LOC100131510, ATF7,
ATP10A, KMT2D, TBX4, TBX5, PRPH2, LOC730101, TIMM17A, NSUN7, LRIT1, RPL30, C14ORF56, RPS27, RGS6, AKIRIN2-AS1, PRKCG, FICD, RNF185, GPR63, PIK3R2, MIER2, HOXA6, AGRP, TBCD, KCNA4, RPS10,
MAU2, SLC28A1, EEF1G, AQP2, AARSD1, SIRT7, RCVRN, GNL3, NYX, HIGD1B, CST8, LCOR, H4C1, TPT1, DNAH2, DLGAP2, H2BC7, PDCD5, TEX15, FFAR3, AFF2, PES1, SLC30A5, CDK20, ZP2,
EDRF1, USP14, LOC51145, NPVF, CRYGC, GPATCH4, SLC22A13, SDC1, ZNF778, IL1RAPL1, MCF2, IL23A, KLHL35, HCRT, TAS2R8, PRRG2, RPS2P45, OR1D2, MAGEA10, TRHR, ANKRD55, DBT, ATXN8OS, IFNA16, MEFV,
RPLP0, AKAP9, KCNH1, CYP2C19, TNFSF18, ATG10, BZW2, ARSB, KCNA2, COPS8, TRMO, OR7E19P, GUCY2D, C9ORF38, RAB3IL1, RPL7A, RHPN1-AS1, HIF3A, RPA4, NCR2, PPIA, MMACHC, API5, HPS6, LINC01565,
HOXC4, CHST5, RPL23A, PDE6A, DISC1, EMC2, ZNF451, CTAGE1, NUCB1, ATXN7L1, ARHGEF16, LOC100130741, ESF1, RPS24, TRPM3, FASTKD4, NIPAL3, GRM7, EDA, CDH20, MRPL35, FAM182B, TAP2, BCL2L14, ESS2,
VPS53, LOC100134713, KRT38, IFIH1, APOE, MMP14, WSCD2, MEPE, GML, RPS12, SLC15A1, RPLP1, RPL35, COX4I1, ESRRB, OPRK1, ICOSLG, GBF1, H2BC3, FUT5, APOL5, SRSF8, FDFT1, LRRC37BP1, TEC,
PADI3, RPS13, GDAP2, PEX16, MC2R, RPS18, TLL2, LRP5L, GRID2, CIAO2B, GSTK1, GAPVD1, TRPM2, RAD54L2, LOC647070, SHPK, C2CD2L, PRPF3, RRH, MRPL20, AVPI1, PKNOX2, TNIP3, MICA, IFNA21,
CEP162, SLC35E1, LONRF3, RPL7, LOC100130331, RPL41, H3C1, RPL34, ULBP1, RPL13, MLLT10, CCNK, SLC1A7, RABL6, PCDHA5, RPL37, ACKR5, PCDHGA8, RARB, SPEN, DRD4, RPS3A, EFR3B, PLA2G15, MAST1

Down-regulated or lower (300):
AANAT, ABCD2, ABO, ACOXL, ACTB, ACTG1, ACTL7B, ACTR1B, ADAM3A, ADD1, ADRA1A, ADRB1, AKAP4, AMBN, ANKRD36BP2, ANKS1B, ANP32CP, APAF1, APH1A, ARHGAP1, ARHGEF9, ATF7IP, ATRX, AURKA, BMP3,
BPESC1, BTBD3, BTBD7, C13ORF41, C2CD5, C2orf72, C3orf36, C9orf40, CACNA1C, CACNG5, CADM3, CAPN11, CARF, CCDC28B, CCHCR1, CD244, CD6, CDC14A, CDH1, CDK5R2, CELSR3, CENPO, CEP15, CER1, CFL1,
CHMP7, CINP, CLIC5, CLK2, CNOT2, CNTN5, COG2, CROCCP3, CRYBG1, CSK, CSN1S1, CSTF2T, CTDP1, DCAF8, DCLK2, DENND2D, DENND6B, DGKQ, DHRS12, DMC1, DMP1, DMTN, DOCK5, DPY19L1P1, DST,
DSTNP2, DUSP9, E2F6, EEF1A2, EIF4EBP2, ELAC1, ELOA2, ENOPH1, ENSA, EPHA4, EPM2A, EXOC6B, EXOSC1, EXOSC7, FBXO24, FCRL2, FOXD3, FOXM1, GABARAPL3, GARNL3, GAS2L1, GEMIN8, GIPR, GIT2, GLRA1,
GMPPA, GNL3LP1, GPR50, GPS2, GPSM2, GRIK1, GRK4, GRM8, GTF3A, GTF3C2, GTPBP10, GVINP1, HABP4, HAND1, HIC1, IFNA2, IKZF1, IL12A, IL25, ILK, INPP1, INPP5J, IQSEC3, ITGB1, KCND1,
KCNH6, KDM4C, KIAA0087, KIF13A, KLF12, KLF17P1, KLHL7, KLK15, KLRA1P, KRT3, L3MBTL1, LAMB4, LHCGR, LLPH, LOC100287483, LOC100287590, LOC100507164, LOC57399, LRRC14, LRTM1, LSM5, LSM6, LUZP4, MAGEC3, MAGIX,
MAP3K9, MAPK11, MARK2, ME2, MEAF6, MED16, MIOS, MLH3, MMP20, MOB1A, MPL, MPPED1, MPV17, MTA1, MYCNOS, MYF5, MYL7, NAG18, NAT8B, NDUFAF5, NEUROG1, NHLRC2, NHP2, NIN, NONO,
NRDE2, NTRK1, NUP188, NUP62, OCM2, OGG1, OR7A10, OXT, PAPOLG, PARP11, PAX3, PCBP1, PCDH11X, PCDHGB6, PCIF1, PDHA2, PEX5, PHF7, PIGH, PIWIL1, PKNOX1, PLA2R1, PLCH2, PLK4, PLPBP,
PLPP3, PMS2P4, POU4F2, POU6F1, PPP1R12B, PPP2R5D, PRKACG, PRKD3, PRKN, PRMT3, PRO2964, PSMD2, PSME4, PTPN21, PTPRJ, PUM2, RAB8A, RAD21L1, RAD51B, RADX, RAP2B, RBBP9, RERE, RFC4, RFX3,
RGR, RNASEH2B, RNF32, ROCK1, RPAIN, RPAP1, S100A13, SCN2B, SCNN1D, SCRG1, SF3A3, SIGLEC8, SIT1, SIX6, SLC18A3, SLC25A21, SLC25A31, SLC41A3, SMAD4, SMARCAL1, SNRNP200, SNTG2, SOS2, SP140, SP2,
SPATA1, SPATA31C2, SPATA6L, STAU2, STK25, TACC1, TADA2A, TAF12, TCF3, TEX261, THOC1, TLR6, TM7SF3, TMEM156, TMEM238L, TMPRSS2, TNKS, TPSD1, TRMT9B, TRPC3, TTC21B, TUBB7P, TUBBP5, UBE2D4, UCN,
UQCRH, USP22, VCL, VIPAS39, VPS41, VPS8, WDR25, WDR4, WFDC8, WTAP, YIF1B, ZBP1, ZBTB14, ZBTB17, ZMYM4, ZNF197, ZNF227, ZNF239, ZNF343, ZNF37BP, ZNF41, ZNF440, ZNF80, ZNF83, ZSCAN2
